BRD-K90474764
Homo sapiens, Harmonizome dataset LINCS L1000 CMAP Chemical Perturbation Consensus Signatures

Set type: small molecule perturbation
Association: gene-small molecule associations by differential expression of gene following small molecule perturbation
Measurement: gene expression by L1000 assay

Increased expression (184):
AGAP1, CDK17, CAVIN3, ALDH1A2, SEPTIN10, PLXNC1, CLDN16, PTPRD, PLK2, KCNMB4, FKBP11, BMP5, PIGG, RHOQ, TRIO, TMEM33, NDE1, XPOT, SOHLH2, PDE4D, OMD, CORIN, CMAS, USP32, DDX10,
F2RL1, CALCA, SKIC3, FRZB, ALDH1A3, AVPI1, PCDH8, ARAP3, SOD3, ADGRG1, TM4SF1, FGF13, FN1, PLEKHA5, PPM1B, SPG11, NXPE3, CAPRIN2, SPINT1, NIBAN1, DUSP7, OSBPL10, CHML, TNFSF12, REXO2,
EFNB3, PARN, GLRX2, TECPR2, SECISBP2, ZWILCH, MCF2, INPP4B, PTPN11, FCGR3B, NR2F2, GUF1, ACSBG2, COX7C, HTR7, NOP14, MAP2, POLR3G, ZNF236, USP25, FUBP3, SNAPC5, WWP1, LARS1, ADAM2,
NAMPT, RCBTB1, KERA, RAB11FIP5, HSPA1A, PDX1, AMPH, MPIG6B, ZBTB25, FNDC8, SMAD2, STAG1, AFDN-DT, RGS12, ZNF189, RASAL2, PPARG, TRIM37, IRAK1, RAP2B, TRAPPC8, QTRT2, LYPD1, CAPN6, WWTR1,
CREB5, NAT8B, PTPRG, CDC42BPA, RRP15, SORD, IGF1R, SPATS2L, MSANTD2, SLC25A32, C1GALT1C1, SPON2, ODR4, UBE2N, AGTPBP1, KDR, MRPS30, AASS, STEEP1, NPR3, TUBGCP4, FAM193A, SAMD4A, GNS, DACH1,
COQ2, PART1, GPALPP1, OLFML2B, SOX5, TTC17, RNF44, NAA16, HEY2, TSKS, TMSB10, SMYD2, CD200, ATF1, ASB9, ERC1, IL1B, MAFF, ANXA5, MAST4, PMS1, TGFBI, ENTPD4, CHRNA9, MAGEC2,
LARS2, CDH4, FSTL1, PI4K2A, PDIA2, KCNMB3, MTIF2, GNPDA1, TAC1, RPL26, CHCHD3, AFF2, DHX15, PTGER4, CHAD, PRM1, KLF10, PALB2, NARS1, NFKBIE, KCMF1, SENP7, STRN3, PUM3, OGN,
SATB2, HSPBAP1, CLEC4A, MAGEC1, HEXB, CYB5R2, CCDC91, SLC35D2, DKK1

Decreased expression (237):
DIRAS3 PSMC4 APMAP SUGP1 RBM42 PRCC CCT8 RHOG MAP3K5 SCUBE3 SSBP3 MYBL2 NPLOC4 PLP2 ZNF335 ILK POLDIP3 CLEC4M PAK4 OTUB1 ACOT11 AUP1 MT3 PPP6R3 PSMD3
SZRD1 LGALS9 ZC3H3 NTRK2 USF2 RNASEL CWC25 ETFB MAP1A SART1 CSK CSNK1D STEAP3 TSC2 PNPLA2 GPATCH1 PRPF6 FKBP4 AP1B1 PRAMEF10 POR GPRIN2 PSMB6 PBX3 ILRUN
RPA2 PSMB3 RNH1 TERF2 PEF1 KDM1A ALDH9A1 BMX SH2D2A MTARC2 MPO ABCB8 AAAS TNFSF18 NQO1 CRKL MKI67 STARD7 NHERF1 CPT1A COPE CIB1 MMP15 KCTD20 FLOT2
ATP2B2 INPP5J PHKA1 PKMYT1 DDB1 KIDINS220 TYK2 LINC00623 CLK3 GSDMB GRIK2 SV2A ARID5A KIFC1 TNFRSF10D EIF2B5 CDT1 RECQL4 CRB1 COX8A TGFB1 USP47 MGAT1 LIG1 HECTD3
SIDT1 GDI2 CDC20 RELA SF3B2 GGA2 PTPRF BAZ1B LRP5 PSMB1 SMARCB1 PCYOX1 E2F4 SIRT6 CLIP2 NRBP1 CABIN1 DOP1B SMARCD2 CCT3 TIMP4 HMGA1 GABRB1 GBE1 ADRM1
ZFY PYGB COL4A3 WDR6 DSCR4 TIMP2 GID8 TRIM31 RAF1 CD82 GRIN2C LMTK2 ANKRD13C-DT CREB3 RBM4B AQP1 SMAD9 CENPA PKD1 SLC1A1 USP39 PTPN7 ARHGEF10L HIPK2 TUBGCP2
ACTR1B PPIG RANGAP1 PPME1 MOGAT2 POLR2C SFXN1 THRA EIF4A3 WHR1 CAPN1 GPX4 HAUS5 COL4A4 CEP131 CRELD1 CDK2AP2 DCTN5 TRIM21 ATP9A NARF CRYGB PRKCSH GRB2 RBM25
ZBTB48 PCBP2 SEC13 HNRNPL TLN1 SOD1 SUPT6H C1orf159 MNX1 RBM14 RNASE2 BET1L PLK1 TRIM28 MRPL4 ETNPPL BIRC5 LTF SUPT5H GORASP1 CDK12 ZFP30 ZNF107 CDCA8 GH2
NAP1L4 ALDOA GFUS MIR9-1HG ZNF862 PPP1CA HSF1 LRCH4 TMEM248 HSPB1 KIF2C TBC1D2B MXD3 AZU1 TPX2 NEU3 HNRNPC RAB5C NTSR1 PEX11A SGK2 SGTA OMG KIF22 MAPKAP1
SRPRB CIITA DCXR TESK1 GLUL BAK1 INA OGFR PIP4K2B GLG1 SNF8 PLA2G4C
